# HTR1F

Organism: Homo sapiens
Source: Harmonizome dataset LINCS L1000 CMAP CRISPR Knockout Consensus Signatures
Set type: gene perturbation
Association: gene-gene associations by differential expression of gene A following perturbation of gene B
Measurement: gene expression by L1000 assay

5-hydroxytryptamine (serotonin) receptor 1F, G protein-coupled.  (NCBI Entrez Gene Database, 3355)

Increased expression (250):
NOTCH2NLA, TNNT1, ACAT2, PRDX2, RTN2, HELLS, SLC38A1, ZBTB20, PLK1, RPS4Y1, TMT1A, MYBL1, PTPRE, DHRS2, FASN, ZNF160, ANXA6, IMPA2, DNMT1, METRN, PRR11, LY6E, DEGS1, LGALS1, KCNJ15,
MSLN, ZBTB18, HNRNPA3, ADO, PDLIM3, SGK1, ZNF721, DNAJA3, GOLGA8A, LPCAT1, MBL2, PLAAT3, HAUS2, TMSB15A, FHL1, CYP2A6, FBXW12, GINS1, CGA, ARL6IP1, MTCL2, TNNI2, RAPSN, TBC1D9, DKFZP586I1420,
ENPP1, NPIPB3, TARDBP, ANXA3, SCD, POGLUT2, EMP3, LRP8, PDLIM5, LSM5, FANCG, ELAC2, ARID4A, ADCY9, SLC75A1, TNNI1, SLC37A4, SHMT1, CACNA2D2, STK10, CLGN, TOB1, ASRGL1, CD36, GUSBP3,
AMOTL2, ATP8B1, GTSE1, NPY1R, PHTF2, SHB, JUND, SCRIB, SCUBE2, GUSB, ENO3, SLC39A6, TGFB1, CIRBP, CPS1, TSPAN12, RNPS1, EIF1AY, DHFR, FZD2, CSK, H2AZ1, SLC4A2, HAL, C9,
HNRNPA2B1, CYP2B6, SACS, CALCA, VANGL1, EIF5A, LONP2, DPYSL2, TMBIM4, CX3CR1, NPTX2, CEP43, ARHGAP29, IRX5, PYCARD, FADS1, CPB1, KLHL41, SETD6, AMIGO2, INSIG1, TYROBP, KCNS3, MBOAT7, PLIN2,
CDC7, NRGN, NMU, ATP5F1D, ABCA2, ABHD17A, HOMER3, TECR, DDR2, USP13, ZNF611, IPO9, PTPN13, ADGRG6, FST, PAN2, GPR161, KDM5D, ICMT, MOK, SCAND1, SCAF4, WASF1, DDX3Y, STUB1,
PPP1R14B, GOLGA8H, REEP1, ZNF318, SLC35E2B, KIF5B, MSANTD2, TACC3, MICAL1, HNRNPD, KHDRBS3, RAP2A, HS3ST1, NUP93, SH3BGRL, FLNC, EEF1A2, SKIC2, CCND2, TNK2, TMEM63A, WSB1, TUBA1A, BCAT2, NUDT9,
NBPF10, FUT1, TROAP, FANCI, GALNT11, EPPK1, CA2, APMAP, GPAA1, BCHE, RYR1, CCL2, NDUFC1, CCR2, TMCC1, GRINA, NSG1, RBM8A, CALR, NKX2-2, PIMREG, PXDN, KLHL23, CCNL2, HTATSF1,
CTBP2, PPP2R3B, PLN, HNRNPK, GAMT, OXCT1, RNASEH2A, WFS1, ABCB6, DDX39A, TIMP1, PMPCA, SLC2A4RG, FRZB, ISYNA1, MYL11, SAC3D1, MAZ, REC8, DAPK1, MB, RUFY3, TK1, CALD1, PCLAF,
GPX1, CCNF, GSTM3, SYNC, DGKZ, ZNF623, FEN1, KIF14, GALNT6, FBP1, RNF130, PDGFA, LPAR2, NPR3, H2AX, CPVL, NADK, NTAN1, AGRN, NAA15, PRKACA, B4GALT5, PNN, CTDNEP1, NUP210

Decreased expression (249):
SSBP2, SPRED2, LTF, TM4SF1, EGR1, C1S, TUBB2A, KRT19, JCHAIN, H2AC6, EMP1, DEPP1, KRT5, KRT15, MT1X, ISG20, HSPB1, CXCL13, FXYD3, ALDH1A1, RELB, KRT14, MALL, COCH, CYP1B1,
IFI27, CMAHP, KRT6A, GCNT3, H2BC12, AIM2, PRAME, CXCL10, COL15A1, ADAMDEC1, ID3, MMP12, CXCL5, GABRP, LUM, RALB, MT1G, PLCB1, ALOX5AP, DNAJB2, BIK, POU2AF1, ASNS, H1-2, CEACAM1,
AKR1B10, ETHE1, TFDP2, GPRC5A, S100P, CEACAM6, LEF1, LCK, MEN1, KRT16, IL2RG, CHRNA3, SPTBN1, IKBKE, CCN3, APOBEC3B, RRAS, PLS3, RGCC, KRT81, GADD45A, HSPA1A, PI3, GCH1, ZEB1,
ABCG2, MAL, SLC2A1, MAGEA3, CEACAM7, MUC5B, PCDH9, GARS1, C1R, KYNU, LHFPL2, DRC9, MOXD1, ID1, CD59, DCN, ATF3, RBKS, COL6A3, FUCA1, TIPARP, KRT17, SERPINB2, SLC16A1, BIRC3,
KRT13, TSC22D1, SERPINB1, CCN2, CSTA, H2BC5, SCN3A, FABP5, C1QA, TNFSF10, CD3D, CHI3L2, IRF6, SPRR1B, NOTCH3, NR4A3, CSRP3, CLDN8, RGS13, XIC, TRIM29, CLCA4, MYB, S100A14, IGFBP2,
FMOD, CHGB, RGS2, ROBO1, BAMBI, CD38, JUNB, KRT6B, DEPTOR, TPD52L1, MZB1, BCL2A1, DDIT3, PLAU, SCEL, ARHGEF3, ICA1, WDR7, GALC, COG5, RIMS3, HEPH, RAI14, RCAN1, SAT1,
NAMPT, MXRA5, MT1F, TXNL4B, CP, MED6, NBAS, TUBB2B, AEBP1, FGB, TSPAN8, FOSL2, KIFAP3, SERTAD2, RUBCNL, IGFBP5, CCL5, SYT1, PTPN7, LAMB3, EHBP1, FBLN1, GIMAP5, ELL2, ADM,
PER1, SELL, STK26, UGP2, GIMAP6, CAMK2N1, STK38L, UCHL1, IFIH1, CD69, ATF7IP, SERPINA1, KLF5, EPHX2, DNMBP, GPATCH8, JAM3, ACTA2, CLDN10, S100A7, GRB7, PHOX2B, SLC35A3, AOC1, CD8A,
MT2A, MMP9, KLF9, AFTPH, CD3E, CARMIL1, VGLL4, IDO1, TNFRSF9, CD177, CAST, DUSP2, PREPL, CLTB, CNN3, MT1H, CLMN, TLK1, CA12, PCOLCE2, EGFL6, SORBS2, UPF3B, CNOT4, DNAJC6,
TM4SF4, GALNT7, HLA-DRB1, POSTN, EAF2, TOX, CHPT1, ATG4A, LAMC2, HPGD, SERPINA3, MMP7, PDE8B, DYNLL1, UXT, FCGBP, SERPINB9, ABCG1, ENO2, DYNC1I1, GNA11, SELP, TMEM131L, CD27

Link: https://ncbi.nlm.nih.gov/gene/3355
